CPC004 PC3 6H-dorsomorphin dihydrochloride-10.0
Homo sapiens, Enrichr library LINCS L1000 Chem Pert

Set type: genes differentially expressed after treatment with a drug or compound
Resource: https://clue.io/

Up-regulated or higher (113):
TBC1D1, ENPP1, ELAVL4, RBMS1, NPR2, BRCA2, LOC644450, HLA-DRA, CDH2, IGHM, AMDHD2, PNOC, CHML, ATP6V1E1, LDLR, CASP10, KIR3DL1, THAP1, PAX4, UBE2C, ITGB5, HTT, PTGDR, C14orf93, ZNF174,
RTN3, ATOSB, ASGR2, PPP2R5D, DNAJC6, HBB, PVR, NR0B2, GTSE1, LOC100499177, PDPK1, NALF2, CLCNKB, TGFB1, NABP1, ATP2B1, NAXD, BATF, CDC14B, MIR9-1HG, GAPDH, NR0B1, EPS8L2, DRD1, GNG5,
CCDC59, COPS7B, FAM234B, APOC4, CNOT8, CCNC, ADAMTS8, AGO2, AP2S1, ADH5, NFIB, BCR, TM4SF1, KIF17, ITGA2, CLCN4, AVEN, IFI44L, C2orf72, COPS8, ATXN10, MAP4K5, OSM, CRB1, KCNG1,
DPYSL4, DEGS1, ABCE1, IFT81, KRT34, G3BP2, RNGTT, ITGA2B, DKFZP434A062, FRZB, BMP8A, SHTN1, SRCAP, RB1, NR2E3, NOS2, HUNK, PNLIPRP2, ING1, GOLGA1, PGRMC1, ATN1, IDH3B, CCND3, NOTCH2,
ATP6V0E1, GTF2H2B, APMAP, CARMIL1, MAP3K3, C2orf68, NOTCH1, ASAP2, BEX4, MIS18A, ATP2C1, CCL18, TAF4

Down-regulated or lower (90):
- ADD3 (adducin 3)
- ADSL (adenylosuccinate lyase)
- AGK (acylglycerol kinase)
- AK2 (adenylate kinase 2)
- ALDH3B1 (aldehyde dehydrogenase 3 family member B1)
- AP3S2 (adaptor related protein complex 3 subunit sigma 2)
- APOBR (apolipoprotein B receptor)
- APOE (apolipoprotein E)
- ARHGAP22 (Rho GTPase activating protein 22)
- ASB1 (ankyrin repeat and SOCS box containing 1)
- BMP1 (bone morphogenetic protein 1)
- BMP7 (bone morphogenetic protein 7)
- CA1 (carbonic anhydrase 1)
- CALCRL (calcitonin receptor like receptor)
- CALM1 (calmodulin 1)
- CAPNS1 (calpain small subunit 1)
- CAPRIN1 (cell cycle associated protein 1)
- CCNB1 (cyclin B1)
- CD63 (CD63 molecule)
- CD84 (CD84 molecule)
- CD8A (CD8 subunit alpha)
- CDH8 (cadherin 8)
- CDK6 (cyclin dependent kinase 6)
- CDK9 (cyclin dependent kinase 9)
- CENPM (centromere protein M)
- CHIC2 (cysteine rich hydrophobic domain 2)
- CLPTM1 (CLPTM1 regulator of GABA type A receptor forward trafficking)
- CMKLR1 (chemerin chemokine-like receptor 1)
- COL18A1 (collagen type XVIII alpha 1 chain)
- COL5A1 (collagen type V alpha 1 chain)
- COMMD8 (COMM domain containing 8)
- CREBZF (CREB/ATF bZIP transcription factor)
- DAXX (death domain associated protein)
- DMAC2L (distal membrane arm assembly component 2 like)
- DNAAF2 (dynein axonemal assembly factor 2)
- ECHDC1 (ethylmalonyl-CoA decarboxylase 1)
- EGFR (epidermal growth factor receptor)
- EID1 (EP300 interacting inhibitor of differentiation 1)
- ELAVL1 (ELAV like RNA binding protein 1)
- EMC8 (ER membrane protein complex subunit 8)
- EML3 (EMAP like 3)
- EPHA3 (EPH receptor A3)
- ESPL1 (extra spindle pole bodies like 1, separase)
- FAM13A (family with sequence similarity 13 member A)
- FBXL6 (F-box and leucine rich repeat protein 6)
- FBXW4P1 (F-box and WD repeat domain containing 4 pseudogene 1)
- FGL2 (fibrinogen like 2)
- FKBP4 (FKBP prolyl isomerase 4)
- FOXO4 (forkhead box O4)
- GADD45A (growth arrest and DNA damage inducible alpha)
- GARRE1 (granule associated Rac and RHOG effector 1)
- GFPT1 (glutamine--fructose-6-phosphate transaminase 1)
- GLP2R (glucagon like peptide 2 receptor)
- GNPDA1 (glucosamine-6-phosphate deaminase 1)
- GPAA1 (glycosylphosphatidylinositol anchor attachment 1)
- HDAC6 (histone deacetylase 6)
- HES1 (hes family bHLH transcription factor 1)
- HNRNPH2 (heterogeneous nuclear ribonucleoprotein H2)
- HOXD11 (homeobox D11)
- HPRT1 (hypoxanthine phosphoribosyltransferase 1)
- HRK (harakiri, BCL2 interacting protein)
- HSPH1 (heat shock protein family H (Hsp110) member 1)
- JMJD6 (jumonji domain containing 6, arginine demethylase and lysine hydroxylase)
- KCNJ12 (potassium inwardly rectifying channel subfamily J member 12)
- KPNB1 (karyopherin subunit beta 1)
- LIPA (lipase A, lysosomal acid type)
- LYRM1 (LYR motif containing 1)
- MELK (maternal embryonic leucine zipper kinase)
- MSX1 (msh homeobox 1)
- MYO10 (myosin X)
- NOSIP (nitric oxide synthase interacting protein)
- NRAS (NRAS proto-oncogene, GTPase)
- OXCT1 (3-oxoacid CoA-transferase 1)
- PCM1 (pericentriolar material 1)
- PHGDH (phosphoglycerate dehydrogenase)
- PHKG2 (phosphorylase kinase catalytic subunit gamma 2)
- PPARG (peroxisome proliferator activated receptor gamma)
- PPP1R17 (protein phosphatase 1 regulatory subunit 17)
- PSME2 (proteasome activator subunit 2)
- RNH1 (ribonuclease/angiogenin inhibitor 1)
- SEC61A2 (SEC61 translocon subunit alpha 2)
- SGF29 (SAGA complex associated factor 29)
- SNX13 (sorting nexin 13)
- STAT5B (signal transducer and activator of transcription 5B)
- TFDP1 (transcription factor Dp-1)
- TNFRSF21 (TNF receptor superfamily member 21)
- TRIB3 (tribbles pseudokinase 3)
- TSPAN3 (tetraspanin 3)
- VAPB (VAMP associated protein B and C)
- ZNF365 (zinc finger protein 365)
